CPC006 SKM1 6H-BRD-K53903639-80.0
Homo sapiens, Enrichr library LINCS L1000 Chem Pert

Set type: genes differentially expressed after treatment with a drug or compound
Resource: https://clue.io/

Up-regulated or higher (143):
- P2RY14 (purinergic receptor P2Y14)
- NPBWR2 (neuropeptides B and W receptor 2)
- KLHL20 (kelch like family member 20)
- COL4A3 (collagen type IV alpha 3 chain)
- LAMA1 (laminin subunit alpha 1)
- ELK1 (ETS transcription factor ELK1)
- CTNNA1 (catenin alpha 1)
- ATG12 (autophagy related 12)
- BTBD7 (BTB domain containing 7)
- TCF12 (transcription factor 12)
- ZKSCAN5 (zinc finger with KRAB and SCAN domains 5)
- MAP7D1 (MAP7 domain containing 1)
- CLU (clusterin)
- ATP6V0A1 (ATPase H+ transporting V0 subunit a1)
- CDC14B (cell division cycle 14B)
- KCNJ16 (potassium inwardly rectifying channel subfamily J member 16)
- NAXD (NAD(P)HX dehydratase)
- NR1H2 (nuclear receptor subfamily 1 group H member 2)
- ENPP1 (ectonucleotide pyrophosphatase/phosphodiesterase 1)
- ZNF329 (zinc finger protein 329)
- SKP1 (S-phase kinase associated protein 1)
- PNLIPRP2 (pancreatic lipase related protein 2 (gene/pseudogene))
- CCL5 (C-C motif chemokine ligand 5)
- AURKA (aurora kinase A)
- EDNRA (endothelin receptor type A)
- ULK2 (unc-51 like autophagy activating kinase 2)
- IFNGR1 (interferon gamma receptor 1)
- ARFGAP1 (ARF GTPase activating protein 1)
- HES1 (hes family bHLH transcription factor 1)
- SPICE1 (spindle and centriole associated protein 1)
- YKT6 (YKT6 vesicular SNARE protein)
- PTPRJ (protein tyrosine phosphatase receptor type J)
- GYS1 (glycogen synthase 1)
- PMP22 (peripheral myelin protein 22)
- HUS1 (HUS1 checkpoint clamp component)
- CCND2 (cyclin D2)
- C2CD2L (C2CD2 like)
- RBCK1 (RANBP2-type and C3HC4-type zinc finger containing 1)
- FBXO9 (F-box protein 9)
- ANKRA2 (ankyrin repeat family A member 2)
- ADAR (adenosine deaminase RNA specific)
- DIDO1 (death inducer-obliterator 1)
- DDR2 (discoidin domain receptor tyrosine kinase 2)
- DCAF11 (DDB1 and CUL4 associated factor 11)
- DHRS3 (dehydrogenase/reductase 3)
- DKFZP434A062 (uncharacterized LOC26102)
- PPIG (peptidylprolyl isomerase G)
- HOXB8 (homeobox B8)
- AFF1 (ALF transcription elongation factor 1)
- ADD3 (adducin 3)
- NALF2 (NALCN channel auxiliary factor 2)
- ACAA2 (acetyl-CoA acyltransferase 2)
- NAV2 (neuron navigator 2)
- LUM (lumican)
- MLEC (malectin)
- COPS7B (COP9 signalosome subunit 7B)
- ACKR1 (atypical chemokine receptor 1 (Duffy blood group))
- BCKDHB (branched chain keto acid dehydrogenase E1 subunit beta)
- APOE (apolipoprotein E)
- AMN (amnion associated transmembrane protein)
- DNAJC6 (DnaJ heat shock protein family (Hsp40) member C6)
- THY1 (Thy-1 cell surface antigen)
- ENSA (endosulfine alpha)
- NSUN6 (NOP2/Sun RNA methyltransferase 6)
- ABR (ABR activator of RhoGEF and GTPase)
- MPZL1 (myelin protein zero like 1)
- MTCL1 (microtubule crosslinking factor 1)
- ITCH (itchy E3 ubiquitin protein ligase)
- IDUA (alpha-L-iduronidase)
- LOC145678
- IDH3A (isocitrate dehydrogenase (NAD(+)) 3 catalytic subunit alpha)
- BCL7B (BAF chromatin remodeling complex subunit BCL7B)
- TRIB3 (tribbles pseudokinase 3)
- DDX28 (DEAD-box helicase 28)
- PRKCI (protein kinase C iota)
- TAF4 (TATA-box binding protein associated factor 4)
- PRAMEF11 (PRAME family member 11)
- KCNQ2 (potassium voltage-gated channel subfamily Q member 2)
- HDGFL3 (HDGF like 3)
- CDC14A (cell division cycle 14A)
- YRDC (yrdC N6-threonylcarbamoyltransferase domain containing)
- CASKIN2 (CASK interacting protein 2)
- ARFRP1 (ARF related protein 1)
- PMPCA (peptidase, mitochondrial processing subunit alpha)
- KRT5 (keratin 5)
- CCL18 (C-C motif chemokine ligand 18)
- LIN7A (lin-7 cell polarity scaffold A)
- IRF5 (interferon regulatory factor 5)
- ZNF132 (zinc finger protein 132)
- CERS2 (ceramide synthase 2)
- COX7A2 (cytochrome c oxidase subunit 7A2)
- KLF9 (KLF transcription factor 9)
- ANK2 (ankyrin 2)
- CCT8L2 (chaperonin containing TCP1 subunit 8 like 2)
- PCDHB17P (protocadherin beta 17 pseudogene)
- IQGAP1 (IQ motif containing GTPase activating protein 1)
- GJB3 (gap junction protein beta 3)
- FAM168A (family with sequence similarity 168 member A)
- CLEC11A (C-type lectin domain containing 11A)
- FKBP1A (FKBP prolyl isomerase 1A)
- BACE2 (beta-secretase 2)
- P2RY2 (purinergic receptor P2Y2)
- NR4A3 (nuclear receptor subfamily 4 group A member 3)
- TAFAZZIN (tafazzin, phospholipid-lysophospholipid transacylase)
- ALOX5AP (arachidonate 5-lipoxygenase activating protein)
- NUDT2 (nudix hydrolase 2)
- PTGDR (prostaglandin D2 receptor)
- COPZ1 (coat protein complex I subunit zeta 1)
- EPS8 (EGFR pathway substrate 8, signaling adaptor)
- NRXN3 (neurexin 3)
- ITGB3 (integrin subunit beta 3)
- ST3GAL6 (ST3 beta-galactoside alpha-2,3-sialyltransferase 6)
- KLHL26 (kelch like family member 26)
- PPP2R5A (protein phosphatase 2 regulatory subunit B'alpha)
- DLEC1 (DLEC1 cilia and flagella associated protein)
- GRIN1 (glutamate ionotropic receptor NMDA type subunit 1)
- ELP3 (elongator acetyltransferase complex subunit 3)
- CEP104 (centrosomal protein 104)
- AKAP13 (A-kinase anchoring protein 13)
- ARHGEF18 (Rho/Rac guanine nucleotide exchange factor 18)
- MIA2 (MIA SH3 domain ER export factor 2)
- PUF60 (poly(U) binding splicing factor 60)
- IL17RC (interleukin 17 receptor C)
- VAV3 (vav guanine nucleotide exchange factor 3)
- AAGAB (alpha and gamma adaptin binding protein)
- C1D (C1D nuclear receptor corepressor)
- FNDC4 (fibronectin type III domain containing 4)
- CCZ1 (CCZ1 vacuolar protein trafficking and biogenesis associated)
- COX7B (cytochrome c oxidase subunit 7B)
- USP7 (ubiquitin specific peptidase 7)
- SPAG7 (sperm associated antigen 7)
- HNRNPA3 (heterogeneous nuclear ribonucleoprotein A3)
- KHDRBS1 (KH RNA binding domain containing, signal transduction associated 1)
- GCLC (glutamate-cysteine ligase catalytic subunit)
- NR2F6 (nuclear receptor subfamily 2 group F member 6)
- SFRP1 (secreted frizzled related protein 1)
- HGD (homogentisate 1,2-dioxygenase)
- ASMTL (acetylserotonin O-methyltransferase like)
- DNAH6 (dynein axonemal heavy chain 6)
- ASCL1 (achaete-scute family bHLH transcription factor 1)
- COPS8 (COP9 signalosome subunit 8)
- HUNK (hormonally up-regulated Neu-associated kinase)
- TNK2 (tyrosine kinase non receptor 2)

Down-regulated or lower (47):
- ACOT9 (acyl-CoA thioesterase 9)
- ACRV1 (acrosomal vesicle protein 1)
- ALX3 (ALX homeobox 3)
- ANAPC5 (anaphase promoting complex subunit 5)
- AOAH (acyloxyacyl hydrolase)
- AOX1 (aldehyde oxidase 1)
- APBA1 (amyloid beta precursor protein binding family A member 1)
- ASGR1 (asialoglycoprotein receptor 1)
- ATP2B2 (ATPase plasma membrane Ca2+ transporting 2)
- BAHD1 (bromo adjacent homology domain containing 1)
- BEX4 (brain expressed X-linked 4)
- BPESC1 (blepharophimosis, epicanthus inversus and ptosis candidate 1)
- C6orf62 (chromosome 6 open reading frame 62)
- CALU (calumenin)
- CASP6 (caspase 6)
- CCNF (cyclin F)
- CDC45 (cell division cycle 45)
- CENPS (centromere protein S)
- CYP51A1 (cytochrome P450 family 51 subfamily A member 1)
- DMWD (DM1 locus, WD repeat containing)
- EDDM3B (epididymal protein 3B)
- EPAS1 (endothelial PAS domain protein 1)
- EPB41L2 (erythrocyte membrane protein band 4.1 like 2)
- EPS15 (epidermal growth factor receptor pathway substrate 15)
- FBXO9 (F-box protein 9)
- FGA (fibrinogen alpha chain)
- HAND2 (heart and neural crest derivatives expressed 2)
- HOXA10 (homeobox A10)
- IER3 (immediate early response 3)
- IFNA2 (interferon alpha 2)
- INHBA (inhibin subunit beta A)
- KAT7 (lysine acetyltransferase 7)
- KHDRBS3 (KH RNA binding domain containing, signal transduction associated 3)
- LPGAT1 (lysophosphatidylglycerol acyltransferase 1)
- LRRC15 (leucine rich repeat containing 15)
- MOG (myelin oligodendrocyte glycoprotein)
- NRAS (NRAS proto-oncogene, GTPase)
- P2RY13 (purinergic receptor P2Y13)
- PIK3C3 (phosphatidylinositol 3-kinase catalytic subunit type 3)
- PRY (PTPN13 like Y-linked)
- PTPRA (protein tyrosine phosphatase receptor type A)
- RBFOX1 (RNA binding fox-1 homolog 1)
- RPIA (ribose 5-phosphate isomerase A)
- SLC2A6 (solute carrier family 2 member 6)
- SMNDC1 (survival motor neuron domain containing 1)
- SPEN (spen family transcriptional repressor)
- URI1 (URI1 prefoldin like chaperone)
